Gene list: CPC012 ASC 24H-np-004527-10.0
Species: Homo sapiens
Database: Enrichr library LINCS L1000 Chem Pert
Set type: genes differentially expressed after treatment with a drug or compound
Resource: https://clue.io/

Up-regulated or higher (37):
PPP1CA, PLEKHH3, CNDP2, TMEM258, AKR1A1, NR0B2, IDUA, MAPRE3, LIG3, NRXN2, CHIC2, IMPG1, PRPF4, ZKSCAN5, CCND2, DSN1, PMM2, AKIRIN2-AS1, TXNRD1, NR0B1, ULK2, ABHD2, TG, CLTA, ACHE,
ATP6V0C, APOF, MARS1, COPS8, IL17RC, CLEC16A, CIZ1, TADA3, DYNC1LI2, MOCS2, NT5C, HNRNPM

Down-regulated or lower (19):
- AGL (amylo-alpha-1,6-glucosidase and 4-alpha-glucanotransferase)
- ARHGEF18 (Rho/Rac guanine nucleotide exchange factor 18)
- ATP6V0E1 (ATPase H+ transporting V0 subunit e1)
- CCL18 (C-C motif chemokine ligand 18)
- CD7 (CD7 molecule)
- CDC14B (cell division cycle 14B)
- COCH (cochlin)
- CRHR2 (corticotropin releasing hormone receptor 2)
- DLEC1 (DLEC1 cilia and flagella associated protein)
- ENPP1 (ectonucleotide pyrophosphatase/phosphodiesterase 1)
- GM2A (ganglioside GM2 activator)
- IL1R1 (interleukin 1 receptor type 1)
- LYN (LYN proto-oncogene, Src family tyrosine kinase)
- POU3F2 (POU class 3 homeobox 2)
- PTPN21 (protein tyrosine phosphatase non-receptor type 21)
- RAI14 (retinoic acid induced 14)
- RBCK1 (RANBP2-type and C3HC4-type zinc finger containing 1)
- RBMS1 (RNA binding motif single stranded interacting protein 1)
- SMARCA4 (SWI/SNF related BAF chromatin remodeling complex subunit ATPase 4)
